# Top Oligodendrocyte-Specific Genes In Humans And Mice PMID29892006

Organism: Homo sapiens
Source: Enrichr library HDSigDB Human 2021
Set type: gene signatures collected for Huntington's disease research
Resource: https://www.hdinhd.org/

Genes (988):
TSHB, KIF19, MMP13, SCFD2, EPHB1, PPDPF, MT-TN, PLXNB3, HHIP, TJP2, APBB1, HMOX2, FECH, GSTO2, AACS, RNF13, TPPP3, NDUFS7, CCDC89, AP5Z1, CDK18, GLTP, SYNE3, DHFR2, TAF11,
POC1A, NIPA1, HMGN2, BMP4, FOLH1B, KCNMB4, FPGT, SLC25A38, KNDC1, SLC35A5, UNC50, SLC25A52, TXNL4B, RAB2B, GPR37, SH3TC2, CACNA2D4, LRRC28, PPP2R3A, RETREG1, CARHSP1, GJC3, DHCR24, GNG8, MMGT1,
STK39, TJAP1, ELOVL7, ZNF488, TMBIM1, FNTA, SORT1, FOXN2, EMC10, TCP11L2, RXYLT1, TCFL5, KCTD4, TF, NFE2L3, SVIP, CHURC1-FNTB, H2AJ, TAS2R40, SLU7, ACSS2, SPTLC1, GAB1, CDH19, PHC1,
CDH1, PARL, DCPS, ANLN, CLDND1, SLC39A3, LITAF, MATN1, APLP1, ASB5, YWHAQ, ARL2, COL9A3, PEPD, ZNF365, PPFIBP2, BFSP2, NKAIN1, IGSF8, KCNA1, STEAP1B, CPOX, ATP11A, CAPN13, NUDT8,
KIF13A, GP2, PLLP, LRRC42, ZC4H2, SYTL2, MAPK8IP1, PPP1R21, SPNS2, ACP7, ZNF32, H3C14, DDRGK1, DDR1, CEP104, LRP2, DOCK10, VEZF1, PSAT1, TAF9B, HIPK2, GJC2, CACFD1, DUSP15, LAMP2,
SLC26A9, FTH1, PLEKHG3, PRIMA1, RTN4, NIPAL3, LAP3, GOLGA7, LCTL, PHLDA3, HMGCS1, CNP, DENND11, TMEM144, INF2, ABCB10, QKI, CLMN, VPS8, TECPR2, FRYL, NEU4, IL12RB1, DHCR7, ARL8A,
TAS2R39, MATN2, KLHL30, GPSM2, CYB5R2, CMTM5, MARCKSL1, CPB1, TULP4, NR0B1, MSANTD3-TMEFF1, ARHGEF10, ECHDC1, SOX8, ZNF664, SEMA5A, GET4, DCT, TMOD1, RTKN2, TMEM74, PCSK6, NCMAP, PKP4, ADD1,
MAB21L4, LDLRAP1, TMEM258, TSPAN15, NPSR1, SPACDR, KLF13, CERS2, STMN4, MCAM, TRIM2, SEMA6A, SLC22A23, DND1, ST18, PLEKHH2, LGALS2, FOXO4, SMTNL2, RBPJL, JAKMIP3, CSRP1, SLC25A1, PKD2L1, MAST3,
CIPC, CORO7, B3GNT6, EBP, PET100, HINT3, DAPK2, NMRAL1, PSME3IP1, CA14, POLR3E, FGF7, DEFB128, MYO7B, GJB4, CNTN2, PEX16, TEX2, PDE1C, CHN2, NUDT4, NDST1, KIAA0930, FAH, CYP27A1,
TNNI1, FBXW12, FIGN, PRR5L, PPP2R2A, MOB3B, PAIP2B, DNPH1, PIP4K2A, CASR, GIPC1, FBXO7, ENDOD1, SASS6, PRTG, NEK3, SHISA4, TRUB2, ANKRD65, COL9A2, GABARAPL2, LIMCH1, ITCH, TPST1, PIN4,
RNF181, ZEB2, CD82, SLC26A11, RNF7, SLC6A8, PTPN11, H2AC4, LYRM2, TPD52, NEUROG2, CDC37L1, MAFA, PTP4A1, NBAS, SULF2, GSTP1, MTMR10, GSN, SCCPDH, ENO4, IKZF5, PABIR2, PDE4B, TSLIG1,
PCYT1B, CELA1, SLC6A9, PLP1, CCP110, ACACA, RINT1, SLC34A3, TNR, FAM222A, DESI1, MED30, FRMD4B, ENPP2, DPYSL2, NOL3, SEMA4D, SNUPN, AGAP1, IL11, ITPK1, PPP1R16A, TIMMDC1, FRMD5, BRCA1,
URM1, SHBG, ADAMTS2, FBXO32, SLC25A51, MAL, RAB10, WNK1, TMEM63A, LCORL, PSEN1, TTLL5, ANKUB1, ENTPD5, SRCIN1, AKTIP, PTGDS, SEPTIN4, LRRC1, GRB14, TMEM151A, CILK1, ATP10B, BCAS1, EPCAM,
KCTD3, KEL, ERG28, TLCD3A, PLS1, CERCAM, TMEM41B, SIRT2, CHADL, ABHD5, NDE1, CPB2, KMT5A, NEO1, OMP, PACS2, SLC24A2, BACE2, GTF2F2, MRPS33, GPR15, GCA, CDC42EP2, SPAST, SCARB2,
HSPA2, PLPP2, RPP30, NKX6-2, DBNDD2, UBL3, SLC49A3, ATAT1, STRN, SPSB1, LRRC46, KIF1B, IFTAP, MYRF, CD9, TRPV3, MPL, PIGC, PLA2G6, EVI5L, ZDHHC12, CLDN14, SEPTIN7, HBS1L, TARS3,
LY6G6F, CEP72, AOPEP, RRP36, YPEL2, POMGNT1, RTKN, RNF141, LGI3, BARX2, NXPE3, GNPTAB, TRIM36, LYSMD1, NMUR2, IPO13, KDSR, TRAK2, RAB40C, ABLIM2, SMIM7, BTBD16, HAPLN2, ARSG, NKAIN2,
FAABTP, PLIN3, CACNG7, BCHE, PLEKHF1, JMJD7-PLA2G4B, SNX30, PGAP2, FAM178B, PYCR1, SCHIP1, NAP1L4, FOLH1, KLK6, DNAJC18, PPP1R3E, FRMD8P1, MBNL2, FNBP1, MAG, TMEM141, SGCE, SI, FBXL5, CDK5,
GSS, ABCA2, CPM, RAB4A, ANK3, HCN2, CHST5, NPBWR1, NKX2-2, MARCHF8, SEZ6L2, ASB1, PTK2, QDPR, BORCS5, ZDHHC9, ADAMTS18, USP31, AAMDC, PEDS1-UBE2V1, RFFL, ALAD, AZGP1, COL11A2, DNAJB2,
MOG, SLC48A1, DCTN2, TMEM81, BACE1, MPST, ZNF706, ZNF281, GIPR, RASAL1, COMMD9, PROX1, NPB, HR, ARHGAP23, ZZZ3, BMP8A, SGK2, ASPA, DOCK5, MAP7, SLC45A3, DEFB136, ANGPT4, DEGS1,
DEPDC1B, GRHPR, SEPTIN8, RAP2A, SBF1, SFTPC, RBP7, ALDH3A2, GSKIP, PRR18, ABTB2, SNX22, PGM3, TTYH2, AGPAT4, LRRC63, LMTK1, ETV1, SAMD8, NECTIN1, FEZ1, CYTH1, ADI1, SNX15, TMEM163,
APP, SMIM1, ESRP1, SERPIND1, RND2, DYNC1I2, EFNB3, DHFR, TMCC3, PHYHIPL, CAPN5, S100B, KDM1B, DNAI2, KICS2, MICALL1, FGF22, STAM, EIF2B1, CFL2, KBTBD3, PHLDB1, CLASP2, SNX27, TNFAIP6,
WNT3, GPRC5B, TXNDC16, NUDT1, MYO1D, ANKRD28, CA2, XRCC3, FMNL2, SOX10, VPS37C, MVB12B, CLASRP, HDAC11, MAD1L1, ADO, OLIG2, CHST6, DIP2B, ERMN, PPP1R14A, LMBRD1, PHACTR3, TFEB, RDH12,
MAP6D1, SNAPIN, NINJ2, FAM107B, PMVK, APBA3, PDLIM2, HOXD1, TMEM98, HSD17B12, GNAI1, CTNNA3, PHLPP1, COMMD3, NPAT, COL20A1, MTMR2, TRIM13, ZCCHC24, UNC5B, PCYT2, KCNA6, ONECUT2, FANCB, MOBP,
MTF1, PIK3C2B, NCAM2, SCD, SECISBP2L, DLK2, KAZN, SMCO3, SRD5A1, INAVA, DGAT2, ZNF579, ZDHHC20, CTPS1, KLHL4, SLC44A1, RNF144A, PIM3, C1GALT1C1, CREB5, TTLL7, MOSPD2, DNAH10, H3C13, PIGA,
OPALIN, RCBTB1, TLL2, RAPGEF5, MRPL10, EFCAB14, PEDS1, JOSD2, TRIM59, CCNDBP1, ADSS1, TCEANC2, ITGB3BP, BPGM, EDIL3, TMCC2, NKX2-8, FGF1, GKAP1, ADAMTS20, AMD1, CNDP1, SBDS, OTUD6B, NIPAL4,
CTSK, NUDT16, RHBDL2, SH3GL3, SP7, DNAJC22, GATAD1, SYNJ2, TMEFF2, ERMP1, LHPP, KLHL2, CCDC13, PCOLCE2, ZBTB47, JAM3, MEIS1, EN2, ANKIB1, BCAS3, STX6, LARP6, CDC42EP1, MICAL3, BIN1,
HSD17B4, FYN, GAS7, S1PR5, IL23A, CLEC12B, TUBA1A, ELOVL1, ZNF688, CEP97, TMED4, SSH3, TSG101, GTF2E1, FNTB, ADAMTSL4, SMIM15, TMEM134, ADIPOR2, MPP2, RAB33A, GLOD4, CRAMP1, CHURC1, HDHD2,
TMEM278, ANKS1B, ARHGEF37, NT5E, TALDO1, PLEKHB1, CRIPT, SNHG6, POP4, CDC42SE2, ENOPH1, KLRC2, PPP1R8, SEC14L5, PLA2G4B, PLAAT3, TRADD, SRPK3, GJB1, SNX6, HSD17B3, ENPP4, R3HCC1, PRKCQ, RHOU,
UGT8, USP54, RAP1GDS1, BCAT1, MAP7D1, SPART, VBP1, MROH2B, NPC1, RDX, MBOAT1, TMEM230, OPN4, BMP8B, TRIM35, DYNC1LI2, MGAT3, CUEDC1, STARD3, GIT1, NDRG1, PTMA, SHISA8, GNG7, RAB37,
EVI2A, ERBIN, ABHD17B, PCBP4, RALGDS, RNF220, SYS1, MAP2K5, SLC35A2, PLEKHA1, PRCD, NRBP2, CLDN11, MACIR, SYT11, ITGB4, MYH14, ABCB8, AGA, ADAMTS4, TP53INP2, ANKRD39, SPTSSA, SHC4, ATG3,
CCDC27, GINS4, SH3D19, GOSR1, MATN4, SPOCK3, PLCL1, KIAA1958, DENND5A, PRRG1, NBR1, TMPRSS5, NTHL1, SMIM5, NFASC, DDX1, FIS1, EFHD1, PXK, LY6G6D, DIP2A, FRMD8, CDR2L, DUSP19, PPP1R16B,
FA2H, NDUFAF2, MID1IP1, NOL4L, TMEM125, EML1, AIG1, TRNT1, TYRO3, EPN2, GAMT, MPC1, KIF13B, ADCY5, GALNT5, ERBB3, OMG, ARMC1, CARNS1, TPPP, P3H4, ATP8A1, KIAA1614, CADM4, LRRC8D,
KIF6, ACTR1A, MAP1A, SELENOW, KLRC4, PIGQ, FADS6, TRHR, CLIP2, TMEM33, FGFR2, GPM6B, SERINC5, PPP2R5C, GPR17, NACAD, OTUD7B, SACK1F, ADORA1, DIS3L2, GALNT6, GPD1, SERTAD3, OR2L13, ANO4,
INSM1, PDE6D, PIGZ, DNAJC19, EML2, GAL3ST1, WSCD1, PCDH9, DPY19L1, ABCG1, BEST3, FAR1, DIXDC1, TUBB4A, GABRR2, KATNAL1, ZFYVE1, BNIP3L, MAP4K4, ARPC1A, ANKRD40, CHST3, GPR62, GTF3C6, USP30,
MYOT, PSTPIP2, SEC23B, WRAP53, ALDH3B2, SHCBP1L, ATP9A, RNASEH1, CDC42BPA, PDE8A, MAP4K5, SLCO3A1, ENPP6, DLL1, SLC33A2, EXOC6B, GTF3C5, SLC38A2, PEX2, GLRA4, TTL, KAT2B, PRKCZ, CDK19, WDPCP,
CHTOP, REEP3, ELAVL3, INSC, CNMD, SLAIN1, H3C15, ARAP2, SNX1, ATG4C, B3GNT9, AIF1L, PYCR2, ELOVL6, TBC1D15, RNF5, MBP, SLC12A2, STEAP1, BCL2L2, VTA1, MIF4GD, SLC5A11, BPNT1, CHST8,
TMEM139, ADAM19, SRP14, CYB5A, ITGAD, TGFA, TSLIG3A, SLC71A1, TPRN, SPCS1, CPEB2, MON2, MACROD1, OLIG1, ZNF536, PTPRQ, SEC11C, HIBADH, TMEM235, TMEFF1, DPYD, MKRN3, DLG1, DMRT2, PEX5L,
RMND5A, TMEM117, STAMBP, KIZ, LPAR1, DUSP10, PTPDC1, PLEKHH1, MYO18A, TBC1D10B, FAM53B, SLPI, PTPRD, DCAF17, POLR2F, ABCA8, MGARP, KCTD13, ZCCHC17, PPP2R5B, VAMP3, LPGAT1, CC2D1B, MRPL43, DACT3,
SACK1D, EMC7, DNAJC24, TM7SF3, TSPAN2, E2F8, LDB3, FARP2, FCHO1, CRYAB, TESK2, IL17RB, GTF3A, PAPSS1, APOD, NRTN, LRRN1, FKTN, PIGY, PKMYT1, CHD1L, DNTT, B3GALT5, TLE6, PADI2,
RCOR2, FBXO36, LLGL1, TRIM17, POU3F1, MT-TI, FAM131B, OSBPL1A, FAM234A, MRPL48, SIK3, POGK, H2AC8

Study: PMID:29892006
